Organism: Homo sapiens
Source: Enrichr library HDSigDB Human 2021
Set type: gene signatures collected for Huntington's disease research
Resource: https://www.hdinhd.org/

Genes (13):
CNTFR, PFKL, ANKRD12, TUG1, RAB31, PTTG1IP, PRKCI, EPAS1, LSAMP, SORBS1, NCAM2, PRKCZ, LTO1

Gene set: Down-regulated Genes In Dorsal Root Ganglia Of Dox Treated FRDAkd Vs WT Mice At 16 Wk GSE98790
Study: GSE98790
